Organism: Homo sapiens
Source: Harmonizome dataset Tahoe Therapeutics Tahoe 100M Perturbation Atlas
Set type: drug perturbation
Association: gene-drug perturbation associations by differential expression of gene following drug perturbation
Measurement: gene expression by RNA-seq

Increased expression (100):
- IGFBP3 (insulin like growth factor binding protein 3)
- B2M (beta-2-microglobulin)
- MYH9 (myosin heavy chain 9)
- ZNF841 (zinc finger protein 841)
- DTNA (dystrobrevin alpha)
- PLOD2 (procollagen-lysine,2-oxoglutarate 5-dioxygenase 2)
- ELL2 (elongation factor for RNA polymerase II 2)
- GBE1 (1,4-alpha-glucan branching enzyme 1)
- NAV2 (neuron navigator 2)
- TRIO (trio Rho guanine nucleotide exchange factor)
- HSP90B1 (heat shock protein 90 beta family member 1)
- ATP13A3 (ATPase 13A3)
- TMSB4X (thymosin beta 4 X-linked)
- ABCA1 (ATP binding cassette subfamily A member 1)
- AKAP12 (A-kinase anchoring protein 12)
- CANX (calnexin)
- ETS1 (ETS proto-oncogene 1, transcription factor)
- SUCO (SUN domain containing ossification factor)
- NUP58 (nucleoporin 58)
- HSP90AB1 (heat shock protein 90 alpha family class B member 1)
- PPP1R15A (protein phosphatase 1 regulatory subunit 15A)
- DIPK2A (divergent protein kinase domain 2A)
- MMP12 (matrix metallopeptidase 12)
- SPTBN1 (spectrin beta, non-erythrocytic 1)
- SPOCK1 (SPARC (osteonectin), cwcv and kazal like domains proteoglycan 1)
- PGK1 (phosphoglycerate kinase 1)
- SDC4 (syndecan 4)
- CRIM1 (cysteine rich transmembrane BMP regulator 1)
- ASXL1 (ASXL transcriptional regulator 1)
- MARCHF6 (membrane associated ring-CH-type finger 6)
- TMEM41B (transmembrane protein 41B)
- RYBP (RING1 and YY1 binding protein)
- PHACTR1 (phosphatase and actin regulator 1)
- MAP2K1 (mitogen-activated protein kinase kinase 1)
- DNAJC3 (DnaJ heat shock protein family (Hsp40) member C3)
- GNAI3 (G protein subunit alpha i3)
- PALM2AKAP2 (PALM2 and AKAP2 fusion)
- STK4 (serine/threonine kinase 4)
- MSN (moesin)
- TPM3 (tropomyosin 3)
- ABL2 (ABL proto-oncogene 2, non-receptor tyrosine kinase)
- VEGFA (vascular endothelial growth factor A)
- XPO6 (exportin 6)
- FAM219A (family with sequence similarity 219 member A)
- SMAD3 (SMAD family member 3)
- ERRFI1 (ERBB receptor feedback inhibitor 1)
- CRY1 (cryptochrome circadian regulator 1)
- DENND5A (DENN domain containing 5A)
- IGFBP5 (insulin like growth factor binding protein 5)
- KDM6A (lysine demethylase 6A)
- ARRDC3 (arrestin domain containing 3)
- CTNND1 (catenin delta 1)
- EIF2AK3 (eukaryotic translation initiation factor 2 alpha kinase 3)
- PTPN1 (protein tyrosine phosphatase non-receptor type 1)
- ANXA1 (annexin A1)
- ADARB1 (adenosine deaminase RNA specific B1)
- ANLN (anillin, actin binding protein)
- EIF4A2 (eukaryotic translation initiation factor 4A2)
- PIAS2 (protein inhibitor of activated STAT 2)
- RND3 (Rho family GTPase 3)
- CEP250 (centrosomal protein 250)
- FOXO3 (forkhead box O3)
- GALNT18 (polypeptide N-acetylgalactosaminyltransferase 18)
- MXI1 (MAX interactor 1, dimerization protein)
- KLF7 (KLF transcription factor 7)
- HIVEP2 (HIVEP zinc finger 2)
- BRD2 (bromodomain containing 2)
- EZR (ezrin)
- NEDD4L (NEDD4 like E3 ubiquitin protein ligase)
- SPAG9 (sperm associated antigen 9)
- ECT2 (epithelial cell transforming 2)
- CALR (calreticulin)
- OSBP (oxysterol binding protein)
- UACA (uveal autoantigen with coiled-coil domains and ankyrin repeats)
- FNIP1 (folliculin interacting protein 1)
- UBA6 (ubiquitin like modifier activating enzyme 6)
- OGA (O-GlcNAcase)
- EPB41L2 (erythrocyte membrane protein band 4.1 like 2)
- KAT6A (lysine acetyltransferase 6A)
- FAM107B (family with sequence similarity 107 member B)
- IRS2 (insulin receptor substrate 2)
- GOLGA4 (golgin A4)
- ARL8B (ARF like GTPase 8B)
- RAB5A (RAB5A, member RAS oncogene family)
- KDM2A (lysine demethylase 2A)
- OPTN (optineurin)
- ABL1 (ABL proto-oncogene 1, non-receptor tyrosine kinase)
- ANKRD10 (ankyrin repeat domain 10)
- LAMC1 (laminin subunit gamma 1)
- CLIC4 (CLIC family member 4)
- PFKFB3 (6-phosphofructo-2-kinase/fructose-2,6-biphosphatase 3)
- CHKA (choline kinase alpha)
- ARFGEF3 (ARFGEF family member 3)
- FAR1 (fatty acyl-CoA reductase 1)
- IQGAP1 (IQ motif containing GTPase activating protein 1)
- SF3B1 (splicing factor 3b subunit 1)
- RAB18 (RAB18, member RAS oncogene family)
- ADM (adrenomedullin)
- DPM1 (dolichyl-phosphate mannosyltransferase subunit 1, catalytic)
- TNFAIP3 (TNF alpha induced protein 3)

Decreased expression (100):
FTL, GAPDH, HLA-B, CD44, TXNRD1, DEK, MT2A, HSP90AA1, MARCKS, RPL35A, TPT1, DCBLD2, TUBB, EXT1, NALF1, ZBTB20, GLIS3, YWHAB, FTH1, RPS6, LOC112694756, NUCKS1, POTEF, MAP1B, F3,
PTMA, CTSD, HMGB1, AHNAK, SERPINE1, PDIA3, DIAPH3, TMSB10, DPYD, OSMR, HSPA5, RHOBTB3, ACTG1, DLG1, RPLP2, HEG1, EIF4G3, PHLDB2, SMC4, RPL23, S100A6, RPL11, RPLP1, PFN1, KRT18,
VDAC1, TPI1, UGGT2, TFPI, RPL12, MT1X, RPS8, FNDC3B, S100A10, TENM3, HSPD1, YWHAZ, FOXP1, RPL35, SULF1, PTPRK, CALM1, KPNB1, PSMA7, SLC38A2, POSTN, IFITM3, ZFP36L1, C6orf62, SEMA5A,
EIF1, SLC12A8, NAMPT, MYL12B, GNAS, IFI6, TPM1, RPS19, EIF5B, ATP5F1E, PTPRG, SQSTM1, SLC7A11, CAPZA1, RPL19, STAU2, STAU1, RPL26, BASP1, LGALS1, RPL28, RPLP0, ZNFX1, RPS13, KRT7

Gene set: Indacaterol (maleate)_J82
Indacaterol (maleate) perturbation in J82 cell line (Tahoe Therapeutics)
